KDM1B
Homo sapiens, Harmonizome dataset CM4AI KOLF21J CRISPRi Gene Perturbation Atlas

lysine (K)-specific demethylase 1B. Flavin-dependent histone demethylases, such as KDM1B, regulate histone lysine methylation, an epigenetic mark that regulates gene expression and chromatin function (Karytinos et al., 2009 [PubMed 19407342]).[supplied by OMIM, Oct 2009] (NCBI Entrez Gene Database, 221656)

Set type: gene perturbation
Association: gene-gene perturbation associations by differential expression of gene A following perturbation of gene B
Measurement: gene expression by RNA-seq

Increased expression (247):
FCGR2A, SLC6A2, SLC5A9, MS4A4A, PI15, ADGRE3, CD19, PPBP, NANOS3, DCAF4L1, ATG9B, PDYN, FGF21, PDE6A, CCR6, CHRD, TNFRSF18, EDAR, VIT, CFAP99, MTNR1B, OR2A5, DPF3, USH1G, SLC22A14,
PCDHB6, PRODH2, TRIM74, NRROS, THRSP, ABCG5, PCDH8, RGPD4, CLEC5A, CCDC38, DLL4, SPINK13, LRRC63, GPR22, KCNMB1, TMEM151A, PGBDF, CASP5, TM4SF20, CLEC19A, OR10A4, VSTM2A, OR2J3, BATF, ASB12,
MFAP5, HBZ, LIX1, SPMAP1, DEPP1, CPHXL2, CCDC9B, IRAG2, HAO2, MCHR1, ROPN1L, TAS2R60, ALX3, FMO2, PKD2L1, TENT5C, CCDC187, OR56B2, TEX53, H3C13, GNG5B, H4C14, POU2AF2, IQCN, TMEM225B,
MEIOSIN, H2AC1, RTL5, TRIM31, PAPOLB, OR2D3, IL1R1, CLDN22, C1QL3, SLAMF1, RNF113B, PGC, RSPH14, BHLHA9, IL4, IL6, GPR132, NPIPB8, OR1C1, SRPK3, SPATA2L, OR52E5, SPATA25, SPATA22, IMPG1,
TBX10, ALOX5, HNF1A, LGSN, HAPLN2, RSPH10B2, SLC22A24, SSC5D, ITPKA, GCM2, CYP4Z1, IL19, NUTM2A, PRR15L, CD80, ZBED6, CFAP61, TEX35, ITGAL, TBX1, LRRC38, IGF2, MLIP, PRAP1, PTGDR,
ECM1, EBF2, CCDC152, IGFBP5, GRIN1, DUOX2, EFCAB9, HHATL, SPATA31A1, TAS2R50, MORC1, ACSM5, AGR3, BCO1, CCL14, OR2T8, HSPB2, CAMK2A, NCR3LG1, TGM4, ADAM29, NCCRP1, WFDC11, TPH1, LEP,
EPHB3, HES2, LY6G6D, SLC22A6, NMUR1, NPPA, ATP1A4, ASGR2, MRC1, LGALS4, PLA2G2C, EVI2A, CAPS, MMP20, LOXHD1, TMPPE, NLRP5, OR14A2, ZNF396, SIGLEC11, VWC2L, ANGPTL3, ASCL2, ASCL3, TPPP2,
NPC1L1, PSD2, NOBOX, OTOP3, AREG, TSC22D1, ANLN, HIGD2A, ATP11C, MFSD11, PRKCG, CDK15, LTN1, INSL6, PON3, LYG1, EPHX1, HELB, GRHL2, SETDB1, ANKRD36B, FOXP4, C9orf72, SLC50A1, RNF123,
DNAJC13, MINDY1, LIN52, PDSS1, TRPM7, ZNF891, CNOT4, HEY1, ARFIP1, THPO, DUSP22, SPCS3, USP32, ANKFY1, AOPEP, OCSTAMP, PLN, PNLIPRP2, IKBKE, GHRL, SEC14L6, ZBTB7C, ZNF397, MAPKAP1, DAP,
BGLAP, EIF2AK3, PPM1E, SLIT2, C6orf62, ZBTB5, DLG4, SEMA3E, PIKFYVE, NAALADL1, TMED3, ATPAF1, FHIT, ZNF410, ZNF444, CAMKK2, ORC6, GTPBP1, METAP1D, SLCO4C1, CLK1, ANGEL1

Decreased expression (115):
SPAAR LKAAEAR1 DNAH6 NTNG2 ADAM20 BIN2 TRAM1L1 PTGDS TBPL2 SPTBN5 BRDT TECTA ARID5B ITIH4 PLCZ1 MIA AKR1D1 GDA EFHB KIF1C-AS1 COL7A1 PGAM4 MTTP B3GNT3 CLIC5
CALCRL MROH5 P2RX2 ANKS4B OR2F1 MEIS2 CPA2 GPRC6A FBP2 CERS3 CNTNAP5 PYCR1 IDI1 RHBDL1 SULT1C4 KIAA2012 ICAM1 SPATA20 LRRC8E DCDC2 CPVL PPTC7 TPRG1L SCARF1 ASL
NXNL2 ESRRB KCTD17 RRAGD RPL35 PFDN6 CDC20 FNDC4 HID1 GPR155 FAM174B CENPL CAVIN3 C9orf153 A4GALT CSNK1A1 TRMT6 RFX1 GLDC PRSS35 C19orf12 ZNF785 MADCAM1 SYT12 UBE2C
KCNAB1 KDM6B TRIM47 GRAMD2A ZRANB1 TANC1 ELMOD3 VAMP4 LRWD1 SLC35B4 KDM1B RPL12 FSTL1 CDC73 MYL12A RPE PPAN ATXN7L3B PSMB10 NT5DC2 STIP1 FAM162A RBM25 HYKK ALG9
LEAP2 TYK2 SORBS2 SKIC2 SQLE TERF1 LMCD1 HDHD5 PPIB DHFR RPL36A RPS27A SLC43A2 MRPL49 ATPSCKMT
